# CPC012 MCF7 6H-BRD-K01614657-10.0

Organism: Homo sapiens
Source: Enrichr library LINCS L1000 Chem Pert
Set type: genes differentially expressed after treatment with a drug or compound
Resource: https://clue.io/

Up-regulated or higher (32):
- ADH5 (alcohol dehydrogenase 5 (class III), chi polypeptide)
- AMDHD2 (amidohydrolase domain containing 2)
- APBA1 (amyloid beta precursor protein binding family A member 1)
- APRT (adenine phosphoribosyltransferase)
- ASRGL1 (asparaginase and isoaspartyl peptidase 1)
- ATP2B1 (ATPase plasma membrane Ca2+ transporting 1)
- BAHCC1 (BAH domain and coiled-coil containing 1)
- BAP1 (BRCA1 associated deubiquitinase 1)
- BCKDK (branched chain keto acid dehydrogenase kinase)
- BCL10 (BCL10 immune signaling adaptor)
- BHLHE40 (basic helix-loop-helix family member e40)
- C2CD5 (C2 calcium dependent domain containing 5)
- CA4 (carbonic anhydrase 4)
- CARMIL1 (capping protein regulator and myosin 1 linker 1)
- CCL25 (C-C motif chemokine ligand 25)
- CEP76 (centrosomal protein 76)
- CFH (complement factor H)
- DCAF11 (DDB1 and CUL4 associated factor 11)
- DPYD (dihydropyrimidine dehydrogenase)
- ENTREP3 (endosomal transmembrane epsin interactor 3)
- EPOR (erythropoietin receptor)
- FBXL6 (F-box and leucine rich repeat protein 6)
- FOXF1 (forkhead box F1)
- GRID2 (glutamate ionotropic receptor delta type subunit 2)
- GRIK1 (glutamate ionotropic receptor kainate type subunit 1)
- MVB12B (multivesicular body subunit 12B)
- PTK2B (protein tyrosine kinase 2 beta)
- SKIC2 (SKI2 subunit of superkiller complex)
- SMNDC1 (survival motor neuron domain containing 1)
- SSBP2 (single stranded DNA binding protein 2)
- TCF12 (transcription factor 12)
- TRIM13 (tripartite motif containing 13)

Down-regulated or lower (8):
- ARHGAP25 (Rho GTPase activating protein 25)
- ARMH3 (armadillo like helical domain containing 3)
- CEP170 (centrosomal protein 170)
- EGLN1 (egl-9 family hypoxia inducible factor 1)
- KLHL27 (kelch like family member 27)
- MCTP1 (multiple C2 and transmembrane domain containing 1)
- MELK (maternal embryonic leucine zipper kinase)
- ZNF586 (zinc finger protein 586)
